Gene list: sulfamonomethoxine-5843
Species: Homo sapiens
Database: Harmonizome dataset CMAP Signatures of Differentially Expressed Genes for Small Molecules
Set type: small molecule perturbation
Association: gene-small molecule associations by differential expression of gene following small molecule perturbation
Measurement: gene expression by microarray

Increased expression (99):
- NR3C1 (nuclear receptor subfamily 3 group C member 1)
- CD6 (CD6 molecule)
- NCOR1 (nuclear receptor corepressor 1)
- ANKRD13C-DT (ANKRD13C divergent transcript)
- CCDC93 (CCC complex scaffolding subunit CCDC93)
- BBC3 (BCL2 binding component 3)
- TSKU (tsukushi, small leucine rich proteoglycan)
- SAFB (scaffold attachment factor B)
- ARR3 (arrestin 3)
- SEMA4G (semaphorin 4G)
- ERAP1 (endoplasmic reticulum aminopeptidase 1)
- NEDD9 (neural precursor cell expressed, developmentally down-regulated 9)
- GPR107 (G protein-coupled receptor 107)
- RPS3A (ribosomal protein S3A)
- KRT75 (keratin 75)
- BGN (biglycan)
- RRP1B (ribosomal RNA processing 1B)
- OSMR (oncostatin M receptor)
- TNS1 (tensin 1)
- CD40 (CD40 molecule)
- CHEK2 (checkpoint kinase 2)
- CATSPERZ (catsper channel auxiliary subunit zeta)
- MR1 (major histocompatibility complex, class I-related)
- GPR137 (G protein-coupled receptor 137)
- USP20 (ubiquitin specific peptidase 20)
- EPM2A (EPM2A glucan phosphatase, laforin)
- HSF2BP (heat shock transcription factor 2 binding protein)
- CDHR2 (cadherin related family member 2)
- MIA2 (MIA SH3 domain ER export factor 2)
- MRPS11 (mitochondrial ribosomal protein S11)
- CLN5 (CLN5 lysosomal BMP synthase)
- CDC42 (cell division cycle 42)
- SOS1 (SOS Ras/Rac guanine nucleotide exchange factor 1)
- SIRT3 (sirtuin 3)
- SEMA3F (semaphorin 3F)
- KRIT1 (KRIT1 ankyrin repeat containing)
- DCAF8 (DDB1 and CUL4 associated factor 8)
- MRAS (muscle RAS oncogene homolog)
- ZFX (zinc finger protein X-linked)
- ZNF500 (zinc finger protein 500)
- GPD2 (glycerol-3-phosphate dehydrogenase 2)
- PIP5K1A (phosphatidylinositol-4-phosphate 5-kinase type 1 alpha)
- TAGLN3 (transgelin 3)
- SLC14A1 (solute carrier family 14 member 1 (Kidd blood group))
- ODF2 (outer dense fiber of sperm tails 2)
- GGA2 (golgi associated, gamma adaptin ear containing, ARF binding protein 2)
- EYA4 (EYA transcriptional coactivator and phosphatase 4)
- UTRN (utrophin)
- GRIK5 (glutamate ionotropic receptor kainate type subunit 5)
- SNAPC4 (small nuclear RNA activating complex polypeptide 4)
- PARP3 (poly(ADP-ribose) polymerase family member 3)
- GK (glycerol kinase)
- GRK4 (G protein-coupled receptor kinase 4)
- MSL3 (MSL complex subunit 3)
- ZBTB43 (zinc finger and BTB domain containing 43)
- NTS (neurotensin)
- PPP2R3A (protein phosphatase 2 regulatory subunit B''alpha)
- AKAP9 (A-kinase anchoring protein 9)
- SPATS2L (spermatogenesis associated serine rich 2 like)
- MX1 (MX dynamin like GTPase 1)
- RUNX1-IT1 (RUNX1 intronic transcript 1)
- HIRA (histone cell cycle regulator)
- MAPT (microtubule associated protein tau)
- AKR1C1 (aldo-keto reductase family 1 member C1)
- DNAJA4 (DnaJ heat shock protein family (Hsp40) member A4)
- SPTLC2 (serine palmitoyltransferase long chain base subunit 2)
- ZNF235 (zinc finger protein 235)
- TMEM120B (transmembrane protein 120B)
- SPATA2L (spermatogenesis associated 2 like)
- CRYBB2P1 (crystallin beta B2 pseudogene 1)
- KCNS3 (potassium voltage-gated channel modifier subfamily S member 3)
- BAIAP3 (BAI1 associated protein 3)
- GSTCD (glutathione S-transferase C-terminal domain containing)
- ZNF79 (zinc finger protein 79)
- MED25 (mediator complex subunit 25)
- KCNJ15 (potassium inwardly rectifying channel subfamily J member 15)
- ATP2B3 (ATPase plasma membrane Ca2+ transporting 3)
- RUNDC3B (RUN domain containing 3B)
- LRIG2 (leucine rich repeats and immunoglobulin like domains 2)
- PHF7 (PHD finger protein 7)
- HAPLN1 (hyaluronan and proteoglycan link protein 1)
- ATP2B2 (ATPase plasma membrane Ca2+ transporting 2)
- RIN3 (Ras and Rab interactor 3)
- HOOK1 (hook microtubule tethering protein 1)
- TMCC1 (transmembrane and coiled-coil domain family 1)
- LMNB1 (lamin B1)
- PROSER1 (proline and serine rich 1)
- KCTD13 (potassium channel tetramerization domain containing 13)
- PMS2P3 (PMS1 homolog 2, mismatch repair system component pseudogene 3)
- PML (PML nuclear body scaffold)
- RPS4Y1 (ribosomal protein S4 Y-linked 1)
- GSTA3 (glutathione S-transferase alpha 3)
- CLCN7 (Cl-/H+ antiporter 7)
- PPP3R1 (protein phosphatase 3 regulatory subunit B, alpha)
- MAGEA5P (MAGE family member A5, pseudogene)
- SLC25A37 (solute carrier family 25 member 37)
- TRAFD1 (TRAF-type zinc finger domain containing 1)
- PEX6 (peroxisomal biogenesis factor 6)
- RAD23B (RAD23 nucleotide excision repair protein B)

Decreased expression (96):
AAAS, ANXA10, ARHGAP10, ASB7, B4GALNT1, BDNF, BEX1, BTBD2, CASZ1, CCZ1B, CDC42EP1, CDH7, CENPO, CIAO3, CNKSR1, CNN2, CNTNAP3B, COG4, CORT, CRYGC, DDN, DECR2, DENND4A, DNAL4, ELOA2,
EMD, ERF, ERMAP, ERN2, FAM53B, FER, GRPR, HOMER2, HOXC4, IL1RAPL2, IL6, JHY, KBTBD4, KDM5C, KIF3A, KRT31, KRT33A, LAMB2, LHPP, LOC100127972, LOC100286895, LOC202181, LTC4S, MAP3K2, MAST3,
MB, METTL2B, MKS1, MPI, MYBBP1A, MYL5, MYO1D, NINL, OR7E47P, PACS1, PDE6C, PDE8B, PHLDA3, PLCB3, PLCD1, POLE, PTPRM, RAD54L2, RASSF1, RNF2, RNF25, RNF31, RPL23AP32, SCN1B, SEC61A2,
SH3GLB2, SLC10A3, SLC12A6, SLC1A5, SLC37A1, SOX12, STX5, SULT2B1, TAF15, TLN1, TMCC2, TNS2, TOP6BL, TRPM4, TRPV1, TUBA3C, USB1, VEGFB, ZKSCAN3, ZNF254, ZNF528
